Organism: Homo sapiens
Source: Enrichr library Sciplex Drug Perturbation Signatures 2025
Set type: genes differentially expressed after treatment with a drug or compound
Resource: https://jaspar.elixir.no/

Up-regulated or higher (498):
ABL2, ABLIM1, ABR, ABTB3, ACACA, ACBD6, ACTN4, ACTR2, ADAM9, ADAR, ADNP, AFF4, AFTPH, AGR2, AHCTF1, AHNAK2, AKR1B10, AKR1C1, AKR1C2, AKR1C3, ALCAM, ALDH1A1, ALDH3A1, ALDH3B1, ANAPC1,
ANKLE2, ANLN, ANXA1, ANXA4, AOPEP, AP1G1, APRT, APTX, ARHGAP11B, ARHGAP18, ARHGAP21, ARHGAP24, ARID4B, ARL8B, ARPC5, ARPP19, ARRB1, ASPH, ASPM, ATAD2, ATG10, ATP13A3, ATP5F1A, ATP5F1B, ATP9A,
ATXN7L1, AUTS2, B4GALT5, BAZ1A, BAZ2B, BCAP29, BICD1, BICRAL, BRCA1, BRD7, BSG, BTRC, C1RL, C2CD5, CA12, CACUL1, CALR, CAMK2D, CAMKMT, CAMSAP2, CAPNS1, CARM1, CARMIL1, CASP2, CAVIN1,
CBL, CCAR1, CCDC150, CCDC18, CCNJL, CCT7, CD2AP, CD81, CDC27, CDK12, CEACAM6, CEBPG, CEMIP, CENPE, CENPF, CENPX, CEP152, CEP57, CHEK2, CHTOP, CIAO1, CLDN2, CLPTM1, CLTC, CLU,
CMTM6, CNOT1, COL18A1, COL27A1, COTL1, COX4I1, COX8A, CPEB4, CPLX2, CTSD, CYP20A1, CYP24A1, CYP4F3, DCAF10, DCBLD1, DCBLD2, DCLK2, DDB1, DDTL, DDX52, DENND1A, DIAPH1, DICER1, DIP2C, DNAJA3,
DNAJB14, DNAJC16, DNAJC3, DNM1, DNMT1, DOCK3, DST, DYNC1H1, DYNC2I2, E2F3, EHD2, EIF4G1, ELOVL1, EMP2, ENO1, EPDR1, ERBIN, ERGIC2, FAF2, FAM120C, FANCC, FBL, FBXW11, FDFT1, FIGN,
FKBP4, FLII, FLNA, FMN1, FNBP1L, FOXK2, FOXO3, FOXRED2, FRAS1, FRK, FRMD5, FTH1, FTL, FTO, GALNT1, GAPDH, GCLC, GCLM, GGA3, GINS4, GJD3, GLCE, GPAT3, GPATCH8, GPBP1,
GPRIN3, GRID1, GSTP1, GTF2A1, H2AZ1, H3-3B, HADHA, HAVCR1, HDAC9, HDGF, HFE, HINT1, HIPK2, HIRA, HKDC1, HMBS, HNRNPA0, HSDL2, HSF1, HSP90AA1, HSP90AB1, HSP90B1, HSPA5, HSPB1, HSPH1,
IFT54, IGF2BP1, ILRUN, INIP, INPP4B, INVS, IRF2BP2, ITPK1, KDM2A, KDM6A, KHDC1, KIAA0232, KIF11, KIF13B, KIF18B, KIF20B, KIRREL1, KIRREL3, KLHDC10, KLHDC4, KMT2A, KMT2E, KNTC1, KRCC1, KRT18,
KRT8, KTN1, LAMC1, LAMTOR2, LARP1, LARS2, LCMT1, LCOR, LDHB, LGR4, LIMK2, LONP1, LONRF2, LRRFIP1, MACROH2A2, MALT1, MAML3, MAP1B, MAP3K20, MAP3K21, MAP4, MAP7, MARCHF6, MARCKS, MARK2,
MARK3, MCMBP, MDM4, MECR, MED25, MED29, METTL2A, MFSD12, MGME1, MGST1, MIGA1, MINK1, MKI67, MLST8, MPP3, MPZL1, MRPL1, MRPS5, MRTFA, MSH2, MTCL2, MTMR12, MTMR3, MTPN, MTR,
MYCBP2, MYO19, MYO1E, MYOF, NAMPT, NARS2, NBEAL1, NCKAP1, NCOA2, NEBL, NEK4, NFIA, NFYC, NIPBL, NMT1, NR2C2, NRCAM, NRIP1, NSD1, NSD2, NSRP1, NUCKS1, NUMB, OTUD4, PACSIN2,
PAIP1, PAK4, PALS2, PARD3, PBK, PCDH9, PCM1, PDCD6IP, PDZD8, PFKFB3, PHF14, PICALM, PIGB, PIR, PLCE1, PLD5, PLEKHA6, PNPT1, POLA1, POLR2L, PON3, POU2F1, PPA2, PPM1G, PPP1CA,
PPP1R12A, PPP1R7, PPP1R9A, PPP2R1A, PRAG1, PRIM2, PRKAR2A, PRKCA, PRKCE, PRKCSH, PRKDC, PROS1, PRP4K, PRRC2B, PRRC2C, PSIP1, PSMC4, PSMD5, PSMD8, PSME3IP1, PSPC1, PTK2, PTMA, PTMS, PTPRA,
PTPRK, PTPRM, PYGB, R3HCC1L, RAB22A, RAB30, RABL6, RAD21, RAD9A, RAI14, RALGAPA2, RANBP9, RBFOX2, RBM47, RBMS1, RCOR1, RERE, RHOBTB1, RIPK4, RNASE1, RNF130, ROCK2, RPL29, RPL30, RPL38,
RPL4, RPLP0, RPLP2, RPRD2, RPS2, RPS27, RSF1, RTCB, RTN3, RTN4, RYBP, RYK, S100A4, SAMD1, SAPCD2, SCN9A, SEL1L3, SEMA3A, SENP6, SERBP1, SFMBT2, SGCD, SH3KBP1, SHCBP1, SIK3,
SLC12A2, SLC22A23, SLC25A17, SLC25A3, SLC41A2, SLF2, SMAD3, SMAD6, SMC3, SMIM14, SMIM44, SMURF1, SNF8, SNRPD3, SNX13, SPAG1, SPTBN1, SQLE, SRGAP2, SRRM2, SSBP1, STAT1, STOM, STRN3, SUMF2,
SUPT20H, SUZ12, SYNE2, SYT1, SZT2, TACC1, TAF3, TAMM41, TANC1, TANGO6, TAOK1, TAPT1, TBC1D1, TGFB2, TK1, TKT, TLK1, TLN1, TM7SF3, TM9SF3, TMCO4, TMEM131, TMEM156, TMOD3, TMPO,
TMSB4X, TNFRSF1A, TNKS, TNS3, TOP2A, TP63, TPD52L1, TPI1, TRAM1, TRAPPC9, TRIM28, TTC23, TTL, TUBA1B, TUBB, TXN2, TYW1, UBAP2, UBE2D3, UBE2Q2, UBL4A, UGGT2, UHRF2, UPF2, USP22,
USP7, USP9X, VCP, VEZT, VPS29, WAPL, WARS1, WDR33, WDR62, WDR73, WNK1, XRCC5, YIF1B, YWHAB, ZCCHC2, ZEB1, ZFHX3, ZFX, ZMYND8, ZNF169, ZNF280C, ZNF75A, ZRANB3

Down-regulated or lower (500):
ELOF1, TMED8, COPA, PUM2, SMAD2, MYO5A, BAZ1B, NCOR1, KPNB1, NCAPG2, UNK, PDE7B, MYO18A, GIT2, RNF149, NOL10, EYA4, GRAMD1B, TFDP2, PPP4R2, H6PD, PPP1R21, RPL23A, YWHAZ, IGF2BP3,
CNTNAP3B, UBE2H, ZBTB38, PALLD, SMG6, MECP2, AKAP10, MAP4K3, PLEKHH2, QRICH1, AFG2A, NRG1, MPHOSPH9, MKLN1, WWC2, NEK9, IL1R1, TCF25, PCED1B, RBM15, MYADM, CUL5, SPINT2, CLASRP, SMCHD1,
BRD10, PSMA4, NIBAN2, CDKAL1, AXL, EVA1C, PHYKPL, UPF3B, RHPN2, SEC24D, SBF2, LMNA, GNE, HOOK2, SFXN5, CCT6A, EIF3D, MUC5B, MRPS18B, FOXN2, TACC2, RUFY1, TESC, RFWD3, LPP,
CLIP4, SETD5, CRK, ALMS1, SPG11, RIOK3, FAM133B, TM4SF20, PDIA4, EPAS1, TRAP1, ASXL1, HIVEP1, AGTPBP1, PLA2G4A, PARD3B, HUWE1, TSC22D1, IKBIP, HNRNPH1, DENND5B, CKAP4, SNX14, PRKAG2, DIAPH2,
TCF12, MYO6, SYNRG, PPFIBP1, MUC13, WDPCP, GNB1, BICDL1, VKORC1L1, TRPC1, RPL23, RABEPK, RPL13A, LLGL2, GCNT3, CLASP2, SRFBP1, DSG2, TTC28, GPHN, ABHD3, DNAJC7, ELF2, TRIP12, GOLGA4,
GPC6, CTSL, CDK5RAP1, EXT1, RNF111, ROBO1, GPCPD1, LPGAT1, DYM, CANX, GALNT11, KANSL1, SP3, GLDC, GNS, RNF115, PAPPA, ITM2B, RPL11, FN1, CD99L2, STIP1, ARMH3, NPTN, RIC8B,
ZNF638, DCDC2, SLC1A5, IFT140, PLS3, TMEM120B, GPD2, ARHGAP26, KIAA0319, SH3D19, TMTC2, XRN1, TBL1X, TMED10, SH3PXD2A, MLXIP, SPPL2A, SERINC5, CYFIP1, RPL28, FOXP1, STX5, FNDC3B, PTEN, ACYP2,
ANK3, FGA, TMEM65, RARRES1, ATN1, ADAM17, SLC7A5, SBNO1, MYO10, YWHAQ, SLC20A2, ETNK1, PIGL, LRCH3, HERC2, GFPT1, AZIN1, NDUFS3, LRMDA, TBC1D8, GRB10, CCT4, TXNDC12, ARIH1, ITGA3,
MAGT1, ELK4, AP1S3, SLC25A43, AVPI1, GOLGB1, POGZ, ANP32B, OLA1, GOLM1, TRA2A, SKIC3, PLOD2, MAPKAP1, LRBA, GTF2IRD1, RABGAP1L, CHML, SCN8A, HDGFL3, KRT81, TMEM192, TFCP2, SLC23A1, SNX9,
ATE1, CPLANE1, PCNX2, CATSPERB, SLC38A2, AHI1, CSE1L, SCD, USP36, LRRK2, SCFD1, DIP2B, ST6GAL2, NCOA3, MSH3, DLGAP3, FRMD3, WDR43, SLC2A13, PTGR1, NBEA, CLIP1, RBFOX3, SQSTM1, TBC1D22A,
GNAI3, LDLR, CACNA1D, PDS5A, DCUN1D4, NR1D2, LTBP4, SH2D4A, GPX2, SLTM, TMC5, SLC71A2, TNRC6A, CCDC57, B4GALT1, RPN1, ANXA2, ZFAND3, RBM39, MRPL13, CCDC91, EPS8, EHBP1, CCNY, EGLN1,
NFAT5, NSMCE2, MTCL1, VASP, LRP12, HGD, PEX14, SUCO, BMPR1B, IMMP2L, PAQR5, GPRC5A, CAMK2N1, PMEPA1, NFATC3, MPG, TM4SF4, TSPAN14, SAE1, CDC50A, TRAF3, JUP, SLC7A1, PDE3A, NRBP1,
COL4A4, AVL9, TBCA, CUX1, NCOA1, UNC13A, GRAMD1A, P4HB, TECPR2, BLTP2, AKAP12, CALU, ELMO1, STAT3, TAF15, FLOT1, KYNU, AP2B1, AGAP1, IARS1, APP, CLN6, THRB, LIN9, SLC38A1,
RNF145, FOSL1, MFSD6, SUCLG2, PTPRS, LRRK1, NSUN2, PRTG, MED13, OPHN1, CPNE8, JMJD1C, PABPC1, PIK3CB, SLC30A5, NUP160, RAB1A, STRN, USP34, ZC3HAV1, TAB2, TNPO1, PAPOLA, PAWR, ITSN2,
MRPS27, MCU, MYO9A, PBX1, SETBP1, NPAS2, PDE10A, TXNRD1, RNF213, CMSS1, ZNF280D, NDRG1, ZSWIM5, RNASE12, PATJ, NUCB2, CSNK2A2, KCMF1, ACSL4, NECTIN3, PSME4, CDC42SE2, ERGIC1, RPH3AL, DGKD,
SHANK2, PGRMC1, KDM5B, NR4A1, AKT3, ARID2, SSH2, CASK, ARHGEF28, CNTN1, RABAC1, TNFAIP8, ZFP64, FLNB, NCOA6, SPG7, TPM4, PPP6R3, NOP58, VTI1A, NEDD4, GMDS, NR3C1, DUSP5, ZSWIM7,
RPL18, ATRN, SND1, FNBP4, PSD3, CDK19, BMPR1A, PTPN12, CKAP5, SCAF8, COPB1, RNF19A, PCSK6, PSMC5, SS18, NCOR2, PFKP, CSGALNACT1, ABCC3, AQR, RPSA, HSPG2, PTP4A1, VPS37A, ZBTB7A,
ABHD12, CNNM2, FBXL20, RNF217, KIF21A, RARS1, MISP, SIPA1L3, MEF2A, PON2, UBASH3B, CPT1A, LARS1, FCGBP, TBCB, HIF1A, PCBP2, IGFBP4, HDLBP, SETD3, MAP3K5, DTNBP1, GGNBP2, SRSF10, NUP107,
GOLM2, JADE1, IGF1R, FAM168B, BIRC6, TMEM245, ATOSA, SLC25A21, ZNRF3, EFNA5, IPO7, PDE4D, LCLAT1, SEPTIN6, KCNT2, ERBB3, AP3B1, SSH1, CHCHD3, DPY19L1, LRPPRC, FOCAD, JPT1, TANK, PM20D1,
THSD4, TFPI, TRAK1, CD44, FYCO1, BLTP3B, POM121C, TNRC18, MMS19, HOMER2, GSK3B, NCEH1, SUPT6H, CENPB, PDLIM1, NPRL3, RAPGEF2, PHLDB2, OSBPL9, PHLPP1, KIF13A, GNAQ, UBE3C, ARHGEF3, MB21D2

Gene set: A549 DISULFIRAM 10UM 24H
